Set: CRCGN012_HEPG2_24H:C23
Species: Homo sapiens
Database: Harmonizome dataset Carcinogenome Chemical Perturbation Carcinogenicity Signatures
Description: mitoxantrone 1.25 um perturbation at 24 h in HEPG2 (Carcinogenome)
Set type: small molecule perturbation
Association: gene-small molecule perturbation associations by differential expression of gene following small molecule perturbation
Measurement: gene expression by L1000 assay

Increased expression (872):
ABHD4, POLD4, INPP1, BLCAP, LRP10, P4HA2, TIMP2, H2BC21, DDB2, IGFBP3, H2BC12, CCDC92, MVP, CEBPZ, MCOLN1, MICALL1, EGR1, VPS28, BACE2, DUSP14, GPC1, TERF2IP, DFFA, TBPL1, PRKCQ,
ANO10, FOXO4, CLPX, LRPAP1, FOSL1, FOXJ3, CPSF4, LCN2, CDPF1, CSK, GNAI1, PRKCD, DYRK3, SGCB, STX4, TRIB1, ABCB6, CGRRF1, KIFBP, IER3, ZNF79, ADGRG1, ITFG1, GRN, CIAO3,
KDM5A, GADD45A, PPP1R13B, TOMM34, PHLDA3, NIT1, DUSP6, THSD1, CNPY3, TNIP1, H2AC19, CCNA1, ZNF646, YPEL5, ASCC3, TENT4A, RALB, PLA2G15, TP53I3, SLC27A3, IL4R, INTS3, PIGT, BBC3, HSPB1,
NOTCH1, DDR1, PLK3, ACOT9, TEX10, RNF25, ADGRD2, HDAC7, UBE2Q1, TIGAR, NSUN3, SAA2, NUDT9, PNRC1, EMC3, APH1B, MINDY1, XPC, BECN1, TOR1A, CFLAR, PSMB8, CLK3, LGMN, SOCS2,
CNPY4, OSGIN1, IFNAR1, RIN1, NPDC1, UBE2A, ADRB2, TNFRSF12A, FAM246A, ULK1, GPR87, CDKL3, IPO13, UBE2L6, S100A13, CYP11B2, PSMB10, STOM, PMAIP1, SHARPIN, HTRA1, H1-2, FABP2, CXCR4, TCEAL4,
RUSC2, TRAPPC6A, SFTPB, MAN2B1, ADO, TMEM59, PARP6, TESK1, DRAP1, PORCN, ORMDL2, MBD1, SLCO3A1, GOLT1B, SERINC1, AKAP8L, SCAND1, FXR2, LAP3, RBKS, TACR2, PTPN4, LIN37, CCDC57, ELAVL3,
ETV7, SCPEP1, CALCOCO1, CPTP, KHDC4, FAM32A, CIC, PRKACG, AEN, CDIP1, ROM1, H2AC6, GABRE, NR1H2, CES2, ACTL8, KCTD17, MDM2, ADAM30, CYB561, IQCC, RBM15B, COL7A1, RB1CC1, SMAD3,
ELP3, PRR15L, RIPK1, RSF1, PIK3CA, ANKRA2, MAP7D1, BAX, RING1, ARL4C, ULBP2, RFNG, HCFC2, HPSE, KLHL21, ELL2, SHC1, ZMAT3, SETD1A, NCF2, TGFB1I1, EIF6, H2AC7, TNFSF9, TCF15,
E2F2, HSPBAP1, ROBO3, SLC12A6, DOK7, ITPKC, UFM1, ATP6V1E1, CPLX3, MMAB, CPM, ATP1B1, SNAPC2, CASP10, E4F1, GPN2, CCNH, GPR162, NDUFA13, TRIM11, DOHH, FEZ2, TRIM8, MRPL33, ID2,
SCHIP1, HSPA1A, CHN1, NVL, FLRT3, TREM2, ASB7, LOC114841035, DDRGK1, DUSP11, SERINC3, TRAPPC14, PRKRIP1, CRIPT, PAF1, FUT1, CHIC2, FNDC4, ATG2A, EHD2, METTL22, FASTKD5, DGKA, MMP2, ALDH7A1,
VEGFC, MYL12B, DNAJB2, HOXD11, GABARAPL1, CTSD, SKIC2, ZC3H12A, PINK1, HSF2BP, RIC8A, MYL6, MICA, TRIM38, ABCG1, FAM110D, SEMA6C, ITGA5, ZNF205, PLA2G4A, ZNF212, TMBIM1, MTMR14, CDK5RAP1, CES1,
ITCH, STK10, CRELD1, GJB5, CRBN, ATG12, PACSIN1, HLA-E, CSRNP2, INPP4B, CCDC71, BAG3, GIPC1, IL17RA, INKA2, F8A2, SLC29A3, ZMYM2, FBRS, LAMB3, SPSB3, SCAMP2, LAMC2, MEF2D, UBFD1,
CSNK1G1, WDR26, DDX27, EPAS1, EMC7, ICAM5, CFB, ARAP1, CCNJL, SH3BP5, RBM22, WDR83OS, CLSTN3, RNF122, TNFRSF10B, VPS9D1, EFNB1, BARX1, KDM6B, PSMD7, TEX11, NEIL1, EAPP, GLRX, RPGRIP1,
ORAI3, PPIE, ALOX15B, NOX5, ARHGEF17, ELF4, TRPV6, STIMATE, WDR44, ARPC2, PDCD10, PTP4A3, FRMD4B, FRS2, TRIAP1, MAMLD1, BCAP31, MAPKBP1, MED18, CELF3, MTCH1, MAP3K14, PLCH2, COL4A6, BMP1,
DHX16, TMEM265, SIN3B, CAMTA2, NSDHL, AIRIM, TNFAIP8L2-SCNM1, DKK3, ITM2B, UBE2H, SUPT5H, APOL2, SLC25A28, HMX1, MMP24OS, IDH3G, PCDH1, RIOK3, TLR3, CUX2, TDRD7, KDSR, EIF1B, MSLN, RBMS2,
MNT, DNASE1L1, LTC4S, TUT7, NAB2, METTL25B, MEIS2, YY1AP1, RNF40, GBA1, HABP4, PBXIP1, SRCAP, GJA8, PI4K2A, SCGB1A1, BDKRB1, WBP4, RNF44, OSBPL2, HSF4, CLBA1, ODR4, ERCC5, RELB,
ARPIN-AP3S2, CNIH4, TRIM13, CHKB, LSR, SUGP1, BRME1, SERPINE1, NUP58, HUNK, BAG6, SSTR3, YJU2B, EGFR, RPS6KA1, EED, DYNC1I2, CNPPD1, HSD17B14, PPP2R5B, FBXL12, AMOTL2, SUGCT, MACO1, INPP5K,
LTB4R, RASAL2, TDP2, TBC1D15, EPHA2, STN1, BRD9, CYP4F11, TRPM4, HAND2, CLCN1, AOX1, GRK1, PPP2R5E, CHMP5, ADAMTSL2, NCKAP1L, TNFRSF13B, EVX1, RFX5, MEA1, SYNPO, ZNF133, BAD, ARHGEF2,
TSKU, BAK1, CTF1, MEIS1, LOC102724023, ITGAV, TSPAN31, ATP6AP1, SDK2, KIAA1614, PCNA, ADGRF1, TRIM22, FMNL1, RALA, FSTL3, PGK2, AP5S1, PPP1R2C, PHF1, TIMM22, CAB39, SRP14, SLC4A1AP, UBTD1,
MBD5, ZSWIM8, CTSF, MMP9, ZBTB38, ALAS1, ARVCF, TWIST1, UBN1, CST3, DCTN2, PIK3R2, SMURF1, HSD17B3, MECOM, HMGCL, SUPT7L, TUBG2, MAN2C1, RAB5IF, SLC67A1, ATPAF2, ANO2, FDXR, PAGE4,
FAU, NGF, SDF2, GNL2, APOBEC3G, ATRAID, ATG101, GSDME, TMED1, SMIM40, TBKBP1, UNC13D, CBR1, TMEM40, VPS11, CTNNAL1, CAVIN1, ELOVL4, SDC4, KANK3, SLC1A6, EPN3, ICAM4, ABI2, EIF2B2,
CDK20, ZNHIT1, CD70, YIPF3, STBD1, MON1B, EFNA1, ANXA8L1, DERL2, SEC24C, NPR1, DPM3, ACYP2, BCAS2, ST18, SIL1, VEZT, PSTPIP2, SCN3A, NT5E, ABCB9, ZNF358, ATG9A, RABGGTA, ABITRAM,
GDAP1L1, H2BC4, GDI1, LOC127933115, SLC7A10, UBQLN2, ZER1, BUD31, POMZP3, IL18RAP, ZNF362, BAZ2A, IKBKG, TIMP1, BCKDHA, MED9, TMEM184C, ABCF3, AMPD2, TRIM16, SPEG, PGM5, KCNJ5, AUP1, ANGPT2,
TRIM39-RPP21, ARIH1, ATF6, FBXL18, MGRN1, HPCAL4, XRCC1, RGL2, JAG1, TBX5, ZBP1, GAL3ST4, SCD5, MAD2L1BP, BORCS8, AAMDC, RTF2, MRPL57, IDS, SLC25A44, SAMD14, ASB6, PMS2, MMP24-AS1-EDEM2, VAV1,
USP6, SQSTM1, SYF2, YRDC, TFIP11, PPL, RND1, SNAI2, ATP6V1H, SYT12, WDR73, IGFALS, PTPN1, PAFAH2, ALDH3A1, TSHZ2, ISCU, PPP1R12A, HAUS2, OVCA2, COLQ, NME8, PIWIL2, BPNT2, SESN1,
CHAC1, EDN2, PNPLA2, BCL11B, MARK4, IKZF1, CTTN, FSCN3, HGS, C1QL1, LY6G5C, RND3, H2AC25, TAF2, TBXA2R, PIGV, H2BC5, PRKAA1, PRDM1, PNKD, NECTIN2, ZBTB22, ZBTB43, PTBP2, ZNF384,
TNFAIP8, HEXA, SV2A, BDKRB2, IL1B, SEMA3F, UIMC1, ZNF148, SPATA7, S100A11, VCY1B, TNFSF10, PICK1, AOPEP, FOLR3, MAP3K11, BORCS6, CDKN2AIP, CTNNBL1, CAMSAP2, JUN, ZNF219, GJC2, ZBTB48, ZNF34,
YIPF4, PSKH1, COG7, GNB5, SLC9A1, CSAD, FUCA1, DNAJB12, NPTN, SPTBN4, MAPK8, BTN2A1, EPN2, RPS27L, EDN1, GPER1, HOXD10, MYLK, RRAS, INO80B, ZMPSTE24, PPP1R13L, CORO7-PAM16, CLCF1, TINF2,
NALF2, TCP11, COL17A1, EEF1AKMT4-ECE2, ZNF783, PIK3IP1, TCP11L1, HLA-F, NOTCH4, B3GNT3, RSL1D1, TOR1B, CXXC4, MAF, NRBF2, ZNG1A, PSG7, CIAO2B, PPM1D, SQOR, NAA60, PFDN1, ZNF804A, RASGRP3, MYOG,
TRADD, FBXW7, PPME1, OPTN, TPD52L2, MMP28, DOK4, CUL7, CRX, DIP2A, ARL4D, SPSB1, OSER1, CABYR, MAP2K5, DHX8, TEAD3, ZFTRAF1, AVPI1, DUX4, ROBO4, GOLGA8F, F11R, ARID5B, CCND2,
SHCBP1L, KRT6A, TTLL3, CEACAM6, ZFP36, ING4, NOMO3, MAP3K7CL, GPR45, CLCA2, AIFM2, CCNL2, E2F6, ENTPD2, BTG2, ZNF335, CYTH2, ELOB, STAMBP, CYP2A13, DYRK1B, NOL3, MUC13, TFDP2, SLC10A3,
ARNT2, TNFSF12, ARID5A, CADM1, KIFC3, SLC26A4, RCE1, ARSA, BMP2, ELMO2, PBLD, HSD3B2, ERCC1, NDUFB7, CLIP4, FOLR2, IL13RA2, ARSF, ACP3, GSAP, TOP1, CIRSR, SLFN12, NBEA, CYP1A1,
RASGRP1, DCTN6, STARD5, ANAPC2, TMEM222, SNX15, EXOSC4, GHITM, CREBBP, AFF4, TBC1D2, NXPH3, DDOST, ATF3, XRCC2, CHIT1, CCSER2, TNFSF14, ZNF337, TWF2, POU6F1, TBX4, TSPYL2, GALE, TFAP2A,
LIF, MOCS1, ATP6V0E1, EIF4A2, ZNF195, ATG4B, WLS, FUZ, CARD10, COPE, GLI1, PLEK2, THAP10, CDIPT, PTMS, ABCC10, LOC122526780, TMC7, CCDC30, SNRNP27, RCOR3, ATRN, SPANXA1, RAB11FIP5, PPARD,
INTS6, TGFB1, DAPP1, TMEM212, IER5, MSMB, NINJ1, PROCR, ZNF394, TIMM50, SAR1B, CDC42EP3, NRP1, CSF3, CCDC28A, GNL1, HINFP, MSRA, ZNF629, CGB8, OTULINL, SKIL

Decreased expression (629):
NT5DC2, MELK, CDC20, PLK1, PSMG1, LBR, PYCR1, TCTN1, MYC, MYBL2, RPIA, POLE2, ETFB, STMN1, HMGA2, CCNA2, EIF4EBP1, SUV39H1, PSRC1, FGFR4, UBE2C, B4GAT1, CDKN1B, LOC124907782, TOP2A,
PGM1, PECR, PCBD1, NUP85, USP6NL, CCNB1, FABP5, BIRC5, PARP1, AURKB, ZNF586, PLEKHJ1, HACD3, SLC35F2, HAT1, CDC25B, HMGCS1, UGDH, EPB41L2, ENOPH1, AARS1, SLC5A6, CHEK2, SCCPDH, CDK4,
POLR1A, USP1, TMEM97, NCK2, DLGAP5, CCNB2, AXIN1, AKR7A2, KIF4A, G3BP1, SLC25A13, UBE2S, PCCB, AURKA, CDC6, YKT6, PHGDH, BLMH, LPGAT1, GCSH, CTSL, KIF15, PAICS, MIS18A, MRPL12,
HMGCR, TFDP1, SPC25, CENPA, LSM6, CDK1, DAG1, CASP7, KIF14, PROS1, SOAT2, ICAM3, TEDC2, MYL9, HADH, LMNB1, DSCC1, HMMR, DEPDC1, HEATR1, PARPBP, ERBB2, POLK, NFIL3, BORA,
POLA1, TRAK2, CDKN3, TIMELESS, TLCD3A, FDFT1, MCM10, CDT1, SCARB1, COPS7A, PAFAH1B3, CCDC86, FIRRM, NCAPH, CDCA3, ERO1A, IARS2, LDHD, CCNF, CNDP2, CRTAP, GFUS, ALDOC, MAP7, TBC1D10C,
ISOC1, HNRNPM, ANXA7, ABL1, POLR2I, LSM5, PHKB, PCK2, CHAF1B, MKI67, HS2ST1, NDC1, KIF11, KIF18B, ZDHHC6, MAD2L1, TIMM9, MRPL19, SLC25A10, DHFR, GINS2, EXO1, CEP55, ASPM, NNT,
ERBB3, TPX2, PLK4, TK1, DHX29, ARHGAP11A, PUS1, MSH6, SLC7A5, FOXM1, MPHOSPH9, ANAPC1, SEPHS1, MPZL1, YWHAH, PDS5A, SKA1, PSME1, OIP5, ASF1B, NEK2, RFC2, U2SURP, FZD7, UCHL5,
SLC27A5, STOML2, PSAT1, NCAPG2, IFRD2, HSPD1, SPAG5, TRIB3, PPM1H, MAP3K4, SMC4, DAZAP1, SNRPA, DBF4, EPRS1, PBK, BLM, PDIA5, RBM14-RBM4, PIMREG, ERCC6L, GPHN, VAT1, PXMP2, PRC1,
INCENP, PTGES3, CDK2, PFAS, TXLNG, IMPA2, PEBP1, TPM1, MLANA, COL9A3, SELE, CEP83, ZNF587B, KDELR3, HNRNPA2B1, PRUNE1, SHMT2, SMARCC1, ELAVL1, SLC1A4, STUB1, ALG6, GUF1, MTA1, NUP93,
NFKBIB, HNRNPA3, FBXO5, TRIP13, XPOT, XPNPEP1, RRAGA, TMEM109, EMC9, FEN1, BTBD2, TM9SF3, TCERG1, TTK, DCTD, WDR18, FXN, POLD1, SERPIND1, LZTFL1, LARP1, SRMS, PYGL, CHAF1A, MRPS30,
PTP4A2, SLC37A4, MEX3D, CKAP5, RIOX1, CEP192, MTHFD1, PLP1, RFC5, KIF18A, TMED10, NUP133, ANP32E, PLEKHB1, ITGAE, MARCKSL1, MRPL3, FKBP3, BCL7B, NIPSNAP1, DHRS11, GTSE1, PRMT3, PIK3R4, ANAPC5,
TMPO, HSPA14, GLRX5, MTHFD2, NAT10, DTYMK, EML4, MUC7, POP5, AGMAT, SSRP1, POLR3G, LAGE3, HMGB2, ITGB3BP, SPDEF, ITGB5, SIPA1L1, CENPE, HJURP, NCAPD2, NAE1, ASPSCR1, NPM3, CDC25A,
GGCT, ASNS, SRSF3, PCYT2, HKDC1, CD320, POLR1G, GLDC, DHRS2, ZNF551, BRCA1, BIRC2, DONSON, SLC43A1, AMDHD2, GMDS, SDF2L1, TYR, NSD2, ZFP91, CLIC4, RNF38, TXNDC5, GDI2, DFFB,
UROS, LYZ, UTP20, XPO1, RFC4, DNMT3B, ATAD2, RAB4A, COX16, MLLT10, RACGAP1, RBM3, GALK1, NUDT1, VASH2, NUS1, ZBTB24, CBFB, RUVBL1, SMCO4, MYO10, RTRAF, CDK6, MRPL16, APEH,
WEE1, MCMBP, MRPS2, BUB1, PRPS2, ARHGAP19, MCM3, LRRC20, HNRNPF, SEPTIN11, BZW2, GPD1L, SLC2A10, ABCE1, UXT, SHCBP1, CADPS2, S100B, CENPM, WDHD1, TBC1D16, MAN1A1, RAB15, AFG3L2, NFYB,
MCM5, ECT2, TACC3, ZWINT, GRSF1, ICMT, ST13, SCAMP4, NUP62, PLGRKT, TMA16, TMX1, RRM1, KPNA2, PPIP5K2, COL6A3, DNAAF2, ZFAND1, ACAA1, PSIP1, SERPINF1, PSMA3, MACROD1, CDC7, ZNF273,
LOC102724560, GCAT, RNF130, MB, CILP, TBC1D4, RPN1, VRK1, TRMT5, MRPL23, SNRNP25, CAMKK2, VCAN, CHPT1, SLC25A1, ASMTL, LRRC31, SYNE2, SLC6A1, OAT, SLC35A1, ZNF587, UBR7, EVL, MSL2,
APTX, PRPF38B, PTER, INHBE, PHLPP1, NPC1, RWDD3, MOCS2, CENPI, XYLB, MRPS27, MCUB, ZNF134, NUP37, TTC3, POLA2, DNA2, KCTD11, PTPN11, PRPF31, PRR5, DNAJA1, RHOBTB3, PDK3, CHI3L2,
FRAT2, KIF22, OLA1, GSTM5, FAHD2A, FANCG, PPIF, SNRPF, TMEM176A, CERS1, DDAH1, ACO1, SEC23A, HBQ1, RAMP3, UBE2L3, ADAM10, HSPBP1, PCF11, DEK, NCAPG, PLCXD1, BLTP2, MYBPC1, FLT3,
PNN, GNAI2, PPARG, ANGPTL8, CCL15, COQ3, CENPN, ADRA2A, DARS2, MPST, HSPA2, MAGOHB, GFPT1, ANKRD28, CRELD2, HSPE1, GCA, SLC2A2, IGF2BP2, SELENOW, ZNF146, NSMCE4A, ABCG5, VGLL4, MID1IP1,
PUM3, WASF3, AZGP1, ITIH2, DCP2, APOO, TDP1, GLOD4, APPL1, MRPS7, ENAH, MDN1, SAE1, SUV39H2, LOC128031832, ADSL, DDX46, MCTS1, FBL, ANXA6, LCK, POLD2, ADNP2, CRISPLD2, QDPR,
CEBPA, NUDT3, SLF2, SOX10, ACTA1, MRPL4, CDC25C, CPZ, TIMM10, RFC3, PANK3, TIMCC, LRRC59, PMS1, IPO7, COPZ1, SIAH2, USP13, PPP1CC, BCKDHB, PHYH, ABCA6, LARS2, PDSS1, KIF2C,
KCNK12, SEH1L, ADD3, AKR1D1, SLC19A2, NENF, RPA3, ACADSB, BAHCC1, S100A1, TAF9B, EMID1, CDCA8, VDAC1, TMED2, HMGN2, SMPD2, AZIN1, MRS2, TEAD4, OLFML1, CFAP44, TPM3, VCAM1, SERPINC1,
PTGER4, DIP2C, TMEM267, CENPF, UBE4B, KLHL41, POLE, SNX10, RIOX2, SIGMAR1, SORD, UBE2M, POLR1F, COL3A1, CCT6A, MSH2, AKT1, SRSF9, FMO1, ZNF304, DTL, SGPP1, CTNND2, OXA1L, DCLRE1A,
NLE1, NAV3, TESC, HAUS6, SELL, AQP5, SORL1, RRP1B, MMP17, MRPS17, CLN6, DCPS, B3GNT2, NEIL3, PCDHGA3, TMEM123, TAF4B, QSER1, GJB1, EXOC5, SH3D19, PIP5K1B, AGL, MTCH2, MIS18BP1,
IFT81, PDGFRL, EIF2D, MMP3
